# PDS5A

Organism: Homo sapiens
Source: CM4AI KOLF21J CRISPRi Gene Perturbation Atlas, Harmonizome

Up-regulated genes (227):
AASDHPPT, ABCA7, ABCB10, ADAM29, ADGRE3, AGAP2, AJM1, AKR1B1, ALX1, APOA1, APOC2, ARHGEF15, ARR3, ARSH, ATOH1, ATP4B, ATP5MC2, BABAM1, BFSP2, BIRC5, BLK, BRINP2, C10orf105, C1QL3, C2orf72,
C8orf74, CACTIN, CARMIL2, CCDC158, CD1C, CDCA3, CEMP1, CFD, CIDEA, CITED1, CLDN5, CLEC11A, CLEC18C, CLEC4D, CNR2, COQ8B, CRYBA1, CSF1R, CSMD3, CST11, CTXN2, CXCL1, CYP4A22, DAW1, DDX23,
DDX53, DENND11, DLK2, DMBX1, DND1, DNTT, DPPA3, DSG1, DUOX2, DUSP16, EGR3, ENAH, EOMES, EVPL, EXOC1L, FAM216B, FAM237B, FAM50A, FAM81A, FANCF, FBXO9, FCMR, FETUB, FGF10, FLNA,
FLT3LG, FSHR, FYB2, GAGE10, GJD2, GNG8, GOLGA6L2, GPR52, GRM6, GUCY2D, HAMP, HAVCR1, HEMGN, HLA-DPA1, HMGCLL1, HTD2, IGFL2, IL12RB2, IL17B, IL1B, IL36R, IL5, IMPG2, IQCH, IRGQ,
ISL1, JAKMIP2, KCNA6, KCNJ10, KCNK7, KIF6, KLHDC4, KLHL24, KLLN, LIPH, LKAAEAR1, LOXHD1, LPAR5, LRRC61, LRRC74A, LY6G5C, LY6L, MAB21L3, MAGEA12, MAGEC3, MEPE, MESP1, MLIP, MNX1, MRAS,
MSL2, MTRES1, MUC20, MYLK2, MYO16, MYO1G, MYOF, NAT16, NELL1, NIM1K, NMUR1, NOG, NOXA1, NPNT, NR4A2, NUDT15, NUP35, NXPH2, OLFM4, OMD, OR1C1, OR2I1, OTP, PATE1, PCDH19,
PCDHGA7, PDE6A, PDYN, PIGO, PLA2G4D, POMC, POTEF, PPP2R2A, PRAP1, PRR35, PSKH2, PSMA8, PSORS1C2, R3HDML, RAP2C, RBPMS, RIC1, RNF227, RPL3L, RSAD2, RTN4RL1, S1PR2, SAPCD1, SCGN, SERPINA5,
SIGLEC8, SIX6, SKOR2, SLC16A8, SLC22A16, SLC25A45, SLC26A9, SLC2A5, SLC37A1, SLC9C1, SLC9C2, SMARCA1, SP9, SPATA9, SPEM1, SPRR2F, STAB1, STEAP4, STK32C, TADA3, TAFA3, TAS2R13, TBCEL, TCHH, TDRD9,
TGM6, TIGIT, TLN1, TMEM132C, TMEM217, TMEM223, TMEM255A, TMEM47, TMPRSS11A, TMPRSS7, TNFSF15, TNR, TPPP3, TREML1, TRIM75, TRPM8, TSEN2, TSPAN16, TTC22, TUBA3D, UBA7, UNC13C, UNC5A, WFDC8, ZACN,
ZFHX2, ZNF585A
